# RMC-6236_HepG2/C3A

Organism: Homo sapiens
Source: Harmonizome dataset Tahoe Therapeutics Tahoe 100M Perturbation Atlas
Set type: drug perturbation
Association: gene-drug perturbation associations by differential expression of gene following drug perturbation
Measurement: gene expression by RNA-seq

RMC-6236 perturbation in HepG2/C3A cell line (Tahoe Therapeutics)

Increased expression (100):
IGF2, IGFBP1, AKAP12, DSPP, HSP90AB1, SPTBN1, FTH1, CTSB, EEF2, LMCD1, CFB, HIVEP2, PAWR, NPM1, PDLIM5, FOXP1, NAP1L1, CRIM1, SYNE1, RPL37A, FAM107B, RPS12, HSP90AA1, SVIL, TCIM,
PLIN2, HSPD1, DSTN, CP, RACK1, GAREM1, AHR, SIK3, PLCB1, ERRFI1, LCN2, SORL1, CANX, ATF4, MBNL1, TNS1, RPS3, NR3C1, NACA, RPS7, RPL26, ORM1, TF, SLC41A2, NEDD9,
MYH9, NFE2L2, DNAJC5, NFE2L1, ATF3, ERN1, SIK2, EEF1A1, GBE1, RPS17, RSU1, DTNA, DNAH5, EIF4B, FOSB, EFNA1, SAMD4A, SRRM2, ESF1, CRY1, CTNNAL1, BNIP3, NSUN6, SFTPA2, B2M,
RPL9, KYNU, DHRS2, HNRNPU, PPP1R15A, EIF1, RPL31, MYO1E, ARID5B, ZEB1, SON, ETS2, ZFP36L2, AKAP13, DNAJA1, JAK1, HSPA8, KIF21A, STC2, PHF10, RPL5, CPE, BRD2, PDLIM3, DNAJB1

Decreased expression (100):
SERPINA1, FN1, GAPDH, SERPINE1, APOA2, FNDC3B, SLC38A2, MT2A, EHBP1, ELL2, APOB, SCD, TMEM123, ACSL4, FBF1, TIMP1, TM4SF1, MAML2, RERE, VPS54, DCBLD2, EML4, NPAS2, TRIM26, SERPINA3,
ITGA2, GMDS, EPAS1, LYZ, MAN1A1, ZMYND8, UBE2D2, ERO1A, EGR1, ITPR2, NKD1, FRMD5, HMGA1, BMPR2, MTUS1, DST, A2M, RBM39, GPC6, TRIO, PTTG1IP, SDC4, VMP1, LRRTM4, MALT1,
GNAS, LOC112694756, GPC3, PKM, NFAT5, PTPN12, ACSL3, PABPC1, ASPH, PTPRM, FMNL2, PTBP3, TPM4, DOCK4, GLG1, DENND4A, KPNB1, KIF1B, P4HA1, SESTD1, TFPI, RTN4, MAP4K3, JMJD1C, ATP10A,
FBXO11, SOD2, WDR45B, FTL, NPEPPS, NFIA, MSI2, PTK2, PEG10, ABCA1, GNB1, OSMR, SOX5, SBF2, IER3, MDM2, ADAM9, PDGFB, MBNL3, SNTB1, ITFG1, P4HB, FCHSD2, ANGPTL8, SLC6A14
